Organism: Homo sapiens
Source: Enrichr library LINCS L1000 Chem Pert
Set type: genes differentially expressed after treatment with a drug or compound
Resource: https://clue.io/

Up-regulated or higher (53):
EDA2R ALDOB HSPH1 RFX1 RPA1 BNC2 ERLIN1 CDHR1 NQO2 AAGAB IL27RA PTK2B MELK ADRA1A EIF3M CRYGA ARF6 IL16 ERAP1 RREB1 KBTBD11 TMEM258 OR10J1 CD81 MBNL2
CASKIN2 CGGBP1 IL6ST SIKE1 CLN3 EP300 CRYGC APOOL RALGDS PKLR AKAP9 ZNF451 NPEPL1 CRYGB ABCD3 NALF2 SYNGR3 CLOCK LOXL1 IFT81 ANKRD12 PEA15 SLC29A1 ITGA8 DTL
SMYD3 SSTR3 REEP4

Down-regulated or lower (11):
ACKR4, ATP9A, BCL7A, BDH2, CCDC85B, FERMT2, GABRA4, GTF2E2, LMAN1, NRIP1, RAP1GAP

Gene list: CPC020 MCF7 6H-BRD-K60895275-10.0
